Gene list: LJP006 BT20 24H-AZD-5438-10
Species: Homo sapiens
Database: Enrichr library LINCS L1000 Chem Pert
Set type: genes differentially expressed after treatment with a drug or compound
Resource: https://clue.io/

Up-regulated or higher (119):
- A2M (alpha-2-macroglobulin)
- ACKR3 (atypical chemokine receptor 3)
- ADAM9 (ADAM metallopeptidase domain 9)
- ADH1B (alcohol dehydrogenase 1B (class I), beta polypeptide)
- ADIPOQ (adiponectin, C1Q and collagen domain containing)
- ALDH5A1 (aldehyde dehydrogenase 5 family member A1)
- ANK3 (ankyrin 3)
- AP3S1 (adaptor related protein complex 3 subunit sigma 1)
- ASNS (asparagine synthetase (glutamine-hydrolyzing))
- ASPN (asporin)
- ATP2B1 (ATPase plasma membrane Ca2+ transporting 1)
- ATP2B4 (ATPase plasma membrane Ca2+ transporting 4)
- BACE2 (beta-secretase 2)
- BCHE (butyrylcholinesterase)
- BSG (basigin (Ok blood group))
- BTG3 (BTG anti-proliferation factor 3)
- C5AR1 (complement C5a receptor 1)
- CCL20 (C-C motif chemokine ligand 20)
- CCN2 (cellular communication network factor 2)
- CD36 (CD36 molecule (CD36 blood group))
- CD74 (CD74 molecule)
- CDC42BPA (CDC42 binding protein kinase alpha)
- CETN2 (centrin 2)
- COL11A1 (collagen type XI alpha 1 chain)
- COL4A5 (collagen type IV alpha 5 chain)
- CPD (carboxypeptidase D)
- CPE (carboxypeptidase E)
- CTBS (chitobiase)
- CTSB (cathepsin B)
- DST (dystonin)
- ECHDC2 (enoyl-CoA hydratase domain containing 2)
- ECM1 (extracellular matrix protein 1)
- ENO2 (enolase 2)
- ERO1A (endoplasmic reticulum oxidoreductase 1 alpha)
- FABP4 (fatty acid binding protein 4)
- FAM162A (family with sequence similarity 162 member A)
- FAM3C (FAM3 metabolism regulating signaling molecule C)
- FHL1 (four and a half LIM domains 1)
- FLRT2 (fibronectin leucine rich transmembrane protein 2)
- FOLR1 (folate receptor alpha)
- FRY (FRY microtubule binding protein)
- G0S2 (G0/G1 switch 2)
- GAS6 (growth arrest specific 6)
- GNB5 (G protein subunit beta 5)
- GOLGA8A (golgin A8 family member A)
- GOLGA8B (golgin A8 family member B)
- GPNMB (glycoprotein nmb)
- GSAP (gamma-secretase activating protein)
- GSTM3 (glutathione S-transferase mu 3)
- GUCY1B1 (guanylate cyclase 1 soluble subunit beta 1)
- GUK1 (guanylate kinase 1)
- GUSBP3 (GUSB pseudogene 3)
- HCLS1 (hematopoietic cell-specific Lyn substrate 1)
- HDGFL3 (HDGF like 3)
- HLA-DRA (major histocompatibility complex, class II, DR alpha)
- IDS (iduronate 2-sulfatase)
- IFITM1 (interferon induced transmembrane protein 1)
- IFITM2 (interferon induced transmembrane protein 2)
- IFRD2 (interferon related developmental regulator 2)
- ISG15 (ISG15 ubiquitin like modifier)
- ITGAV (integrin subunit alpha V)
- KCNMA1 (potassium calcium-activated channel subfamily M alpha 1)
- LAMP3 (lysosome associated membrane protein 3)
- LOX (lysyl oxidase)
- LYN (LYN proto-oncogene, Src family tyrosine kinase)
- MAGT1 (magnesium transporter 1)
- MBP (myelin basic protein)
- MDFIC (MyoD family inhibitor domain containing)
- MEIS1 (Meis homeobox 1)
- MMP9 (matrix metallopeptidase 9)
- MSN (moesin)
- MXRA5 (matrix remodeling associated 5)
- MXRA7 (matrix remodeling associated 7)
- MYO1B (myosin IB)
- MYO6 (myosin VI)
- NME1 (NME/NM23 nucleoside diphosphate kinase 1)
- P4HA1 (prolyl 4-hydroxylase subunit alpha 1)
- PECAM1 (platelet and endothelial cell adhesion molecule 1)
- PLEKHB1 (pleckstrin homology domain containing B1)
- PLOD2 (procollagen-lysine,2-oxoglutarate 5-dioxygenase 2)
- PLPPR4 (phospholipid phosphatase related 4)
- PLVAP (plasmalemma vesicle associated protein)
- PODXL (podocalyxin like)
- PPBP (pro-platelet basic protein)
- PRKAR2B (protein kinase cAMP-dependent type II regulatory subunit beta)
- RBP4 (retinol binding protein 4)
- RGS5 (regulator of G protein signaling 5)
- RPL31 (ribosomal protein L31)
- SCARB2 (scavenger receptor class B member 2)
- SCD (stearoyl-CoA desaturase)
- SCG5 (secretogranin V)
- SCP2 (sterol carrier protein 2)
- SDC2 (syndecan 2)
- SDHAF3 (succinate dehydrogenase complex assembly factor 3)
- SELENOP (selenoprotein P)
- SERPING1 (serpin family G member 1)
- SFRP1 (secreted frizzled related protein 1)
- SKP1 (S-phase kinase associated protein 1)
- SLC39A6 (solute carrier family 39 member 6)
- SLIT2 (slit guidance ligand 2)
- SMYD3 (SET and MYND domain containing 3)
- SRPRA (SRP receptor subunit alpha)
- SSR4 (signal sequence receptor subunit 4)
- STC1 (stanniocalcin 1)
- STEAP1 (STEAP family member 1)
- STK38L (serine/threonine kinase 38 like)
- STXBP6 (syntaxin binding protein 6)
- SULF1 (sulfatase 1)
- TBC1D9B (TBC1 domain family member 9B)
- THY1 (Thy-1 cell surface antigen)
- TIMP3 (TIMP metallopeptidase inhibitor 3)
- TMEM14A (transmembrane protein 14A)
- TMEM14B (transmembrane protein 14B)
- TMEM259 (transmembrane protein 259)
- TRAK2 (trafficking kinesin protein 2)
- TSPAN7 (tetraspanin 7)
- TUSC3 (tumor suppressor candidate 3)
- TYROBP (transmembrane immune signaling adaptor TYROBP)
- VEGFA (vascular endothelial growth factor A)

Down-regulated or lower (130):
CCNB2 GPSM2 HSPA1A HSPA8 CLTA S100A6 CENPA AHNAK PUF60 HMGB2 PUM1 HMOX1 TUBB3 CCNF KAZN RIPK4 NUSAP1 PSMB7 MKI67 AKR1B10 FOXO3 ADGRG2 CCNA2 USP1 HMGCS1
TPX2 GLDC CDCA8 WDR82 SFN CKS2 KIF20A TFAP2C CBR3 RNF114 LMNB1 PLK1 NRIP1 AKR1B1 FHL2 PSMD11 CYP1B1 HES1 DLGAP5 CDC42EP4 SCAND1 ASPM FZD7 CDC25B LASP1
KRT17 AURKA SLC38A2 CDCA3 CXCL14 C2CD2 MMP7 BLCAP NET1 TIPARP NEK2 NQO1 U2AF1 SOBP NDC80 GATA3 PDE4B TOP2A NR2F6 CSTF1 EIF6 TP53 LTF NNMT TUBB4B
YWHAE USP22 ZC3H4 SMC4 ABL1 TOX3 SUV39H1 IGFBP4 RNPS1 PLIN2 CALML3 DNAJB1 NOTCH2 CEACAM5 SLPI MALL UBE2C KIF14 GTSE1 CSE1L DCLK1 PPP3CA BASP1 CCT5 CDC20
IST1 H2AX TXNRD1 RAE1 JCHAIN MAFF GPX2 KIF23 KLK6 CD24 HNRNPA1 CENPF TACSTD2 TXLNA WEE1 TTK YTHDF1 S100A7 HOXC6 IGFBP5 CCT4 UBE2S TRAPPC3 TIMM9 BUB1
KRT15 CDK19 ATG3 BMP7 NUP62
